Set: CPE
Organism: Homo sapiens
Source: Harmonizome dataset LINCS L1000 CMAP CRISPR Knockout Consensus Signatures
Set type: gene perturbation
Association: gene-gene associations by differential expression of gene A following perturbation of gene B
Measurement: gene expression by L1000 assay
carboxypeptidase E. This gene encodes a carboxypeptidase that cleaves C-terminal amino acid residues and is involved in the biosynthesis of peptide hormones and neurotransmitters, including insulin. It is a peripheral membrane protein. The protein specifically binds regulated secretory pathway proteins, including prohormones, but not constitutively secreted proteins. Mutations in this gene are implicated in type II diabetes. [provided by RefSeq, Jul 2008] (NCBI Entrez Gene Database, 1363)
Link: https://ncbi.nlm.nih.gov/gene/1363

Increased expression (250):
DNAJA3, NFATC3, C7, RRAGA, IGFBP2, ADH1B, ARID4A, ALCAM, FBLN5, C4BPA, ADGRF5, SCGB1A1, MFAP4, LSM5, SFTPD, DPYSL3, DHCR24, MSLN, AQP1, NFIB, PGC, NKX2-1, EMP2, RNF167, ARHGAP29,
VWF, CADM1, LAPTM4B, CFI, IGF1, RPS6KA2, SYBU, NID1, COL14A1, BTBD3, ELN, CACNA2D2, FRZB, IL13RA2, MYH10, SFTPC, SCUBE2, TMEM204, SFTPA2, TSPYL5, MGP, MT1E, PBX1, SLC35E2B, LHFPL6,
RNPS1, NPY1R, PTGIS, AOPEP, CPE, HPD, LGALS3BP, ADCY3, SCNN1A, LY6E, RAPGEF5, SPC25, GSTT1, LYPD1, FZD6, CARHSP1, ALDH1A3, MN1, CNNM3, OGN, UNC13B, AUTS2, CCL19, DCXR, CX3CL1,
BGN, KIF14, LPCAT1, HYOU1, CPB1, HMOX2, CDH5, HELLS, RPN2, RRBP1, GATA6, COL4A3, CPB2, SORBS3, MYH11, DLX2, CYP2B6, SLIT2, FXYD6, CH25H, TRIM28, MSX1, MALL, DYNLL1, FGFR1,
FASN, SLC34A2, SFTPB, TSPAN13, TFPI, EMILIN1, ADH1C, PRDX2, H1-0, NCAPD2, FABP1, JPT2, A2M, H1-10, SORD, CES1, FABP4, SPAG5, GPC3, SERPIND1, ALB, FCN3, EGR2, OBSL1, STARD7,
TSC22D1, LANCL1, PTCH1, ITPRID2, TARDBP, CYP4B1, CIT, RUFY3, TNS1, ZBED5, SNRNP200, VCP, VEGFD, DLK1, FBXO5, CST3, KIF20A, SPAG16, NDC80, RAD51AP1, ITPR3, IDE, FUS, GSTA1, NR2F1,
ATP1A1, GSTM3, SIRT3, SPARCL1, EPRS1, DHRS3, ESRP2, MFAP2, SLCO1B3, SEPTIN10, UGT2B17, FAT4, PRKCZ, SDC4, FUT1, HOPX, DESI1, MYO1B, GUSB, HNRNPA3, IFITM1, COL3A1, MTTP, ANOS1, MGRN1,
RGS5, F9, DKK3, LOXL1, AADAC, SLC25A15, RHOB, PER3, STAT3, SLC43A3, SHMT1, ZNF232, RASIP1, UBE2I, PPL, EIF4G1, DHCR7, SRSF1, UGT2B15, OIP5, KANK2, NDNF, AOC3, PDGFRA, NUP85,
MECOM, CD40, NR2F6, SHCBP1, BUB1, DEXI, INSIG2, KANK1, SRSF4, FILIP1L, ABCB4, CXCL12, CDCA3, CDC42EP3, NUCLEOLIN, GSTA4, PDZD2, AURKB, NPTX2, SPEN, UBR7, IRX5, FOXM1, ADGRG6, C9,
MBL2, IFI27, AP2A2, MPZL2, SEMA4C, TCIM, MT2A, CLIC5, PLIN2, APOA1, GRK5, RAMP3, EIF3B, ADO, KLHL23, TSPAN8, CPS1, MYO5C, USP13, THNSL2, SMAD6, PLA1A, DNA2, C1R, ABCA8

Decreased expression (249):
S100A9, S100A8, TIMM22, CXCL8, LTF, PI3, CA12, ATP6V1D, AKAP8, XPO7, EVI2A, ADM, ZNF91, LCN2, PHLDA2, SOD2, LXN, CRYAB, GADD45A, PLOD2, ANXA1, ALOX5AP, RRS1, FYB1, SAT1,
SERPINB1, MUC5B, S100A7, RELB, PLCL2, CYBB, NEAT1, CD37, PTK2B, MIR22HG, TCN1, PLK2, SRGN, FCGBP, NRCAM, PLAUR, REXO2, CLCA4, CAPG, HTRA1, PHYH, TFF1, PDZK1IP1, TRIM29, CD177,
CXCL5, CSTA, NAMPT, SLC7A7, FTH1, CDKN1A, MMP12, CD14, MME, MAFF, S100P, BTG1, AIM2, TMEM158, MARCHF3, GLRX, PERP, WDR7, FBN2, DEPTOR, CST1, TUFT1, STEAP1, VIM, EMP3,
HMOX1, ADAMTS5, RAP2B, TUBB2A, ARHGAP32, GREM1, KRT6A, BEX4, UBE2L6, MCTP1, ABCG2, PITX1, SERPINB8, VAMP8, BCL2A1, TOX3, PLAU, TPM4, MAN1C1, CXCL10, CTSD, BPGM, SKAP2, SLC2A5, LY96,
PPBP, BASP1, LAT2, SELENOT, PSMB9, BSG, PYCARD, EIF2S3, LGALS3, GFAP, SLC2A1, KRT14, WASHC4, DCT, PTRH2, KDELR3, STXBP2, LHFPL2, FABP5, PDE8B, TIMP4, PLXNC1, UQCRH, GSR, DNAJB9,
FNDC3B, SLC1A3, PIK3CB, PEG10, SYNE3, ITGAM, HSPB1, YPEL5, GALNT7, NID2, F3, SLC4A4, CTSS, JUNB, ATP8B4, KYNU, SLC38A6, SCN3A, NPL, SSR3, PLP1, SLC31A2, GCNT3, CHI3L2, FPR1,
RNF125, PCOLCE2, TLK2, IFT20, TSPO, CPSF4, SIK1, PITX3, PIM1, IPO13, ARL4C, SPRR1B, SERINC5, CSGALNACT1, ATP5MJ, SSBP2, DCTN6, SNCA, CD38, UCHL1, PRKAR2B, SPRR3, ZIC1, DAB2, CCDC59,
IKBKE, TRAPPC6A, KRT23, BLVRB, PLAAT4, IRF1, LITAF, ADAMDEC1, MAL, FOS, COCH, SERPINI1, CCDC86, LSP1, MITF, LOXL2, IL2RG, KRT6B, P2RX5, HBD, EYA2, AOC1, MGST3, ENTPD4, MNDA,
RGS4, SLC25A37, MRPS10, RAB6B, CXCL9, VAV3, RAB9A, PLA2G2A, PTPRO, CXCL13, RCAN1, NKX3-1, ISG20, TWF1, AKT3, BTK, FCGR2A, CLDN8, PIK3CA, ARMCX1, CLCN3, GOLT1B, RCBTB2, NEU1, ACOT13,
MYB, PLEK2, PPP1R15A, TNFAIP6, CA2, BIN2, SGK1, CD84, SH3BGRL, RRAS, CD58, PFN2, GMFG, APOBEC3B, OGFRL1, FCN1, OPTN, MGAM, KCNN2, GLA, INAVA, TGIF1, PMP2, STX8
